PLA2G2D
Homo sapiens, Harmonizome dataset LINCS L1000 CMAP CRISPR Knockout Consensus Signatures

phospholipase A2, group IID. This gene encodes a secreted member of the phospholipase A2 family, and is found in a cluster of related family members on chromosome 1. Phospholipase A2 family members hydrolyze the sn-2 fatty acid ester bond of glycerophospholipids to produce lysophospholipids and free fatty acid. This gene may be involved in inflammation and immune response, and in weight loss associated with chronic obstructive pulmonary disease. Alternative splicing results in multiple transcript variants encoding different isoforms. [provided by RefSeq, Nov 2012] (NCBI Entrez Gene Database, 26279)

Link: https://ncbi.nlm.nih.gov/gene/26279
Set type: gene perturbation
Association: gene-gene associations by differential expression of gene A following perturbation of gene B
Measurement: gene expression by L1000 assay

Increased expression (250):
XIC, SMC1A, IVNS1ABP, CSTA, EIF5A, RRAGD, SLC25A46, HSPA1A, PDZK1IP1, CA2, LCN2, PHLDA1, PLBD1, NLRP2, PFKFB3, SLC6A14, IL1RN, PCNA, TSPAN8, LTF, ENPP2, G0S2, DMD, CASP10, SLPI,
CLDN10, LY75, TRIB2, RASGRP1, CYBB, ATF3, C5AR1, CITED2, ASS1, FXYD2, KRT23, S100A8, VNN1, DKK1, NUDT4, ENC1, EIF2S3, PRKAR2B, CDH1, IL2RG, SERINC5, PIP, INAVA, IFRD1, ZNF185,
CRISP3, NHS, LGALS2, LYZ, RAB11FIP1, GABARAPL1, CLEC7A, TNFAIP2, KLK11, PLK2, MMD, EGR2, EYA2, CHMP4A, BHLHE41, PLAAT3, TXNIP, CHST15, RBM47, NUSAP1, KLK10, DEFB1, KRT13, MAF, SULT1C2,
ITGAM, MSLN, GPRC5B, KLK6, CLU, LGALS3, S100A9, EPCAM, S100P, LYPD1, ALDH2, CEACAM6, ABHD11, ADD3, ANXA3, KLF2, KRT17, CYP1B1, GCNT3, ANPEP, MEIS2, S100A12, SPRR3, QPRT, DUSP5,
TRIM29, EDNRA, LYPLA1, TRIP6, RNF167, ATF5, DDX3X, BIRC3, MARCKS, MYRF, MSMB, ADGRG2, LY6E, MAFB, GPR137B, NIBAN1, PIP5K1B, PLPP3, CLINT1, SLC31A2, CDK18, RCBTB2, ZBTB38, MMP7, PUDP,
SLC2A3, DNAJB6, PBLD, MAST3, DLD, RGS4, SOCS1, HEXB, SUPV3L1, NEAT1, PSCA, VDAC1, ACTA2, EFNB2, RAB9A, EGFL6, PODXL, NCF2, TCN1, MUC16, CHST2, IRF1, HOOK2, TACSTD2, HSPB8,
MEIS1, MME, ANKMY2, FBXO21, VPS37B, CXCL3, PEG3, SIK1, FRMD4B, RDX, ALDH7A1, TIMM17B, IDO1, HSPA6, MMP12, DKK3, ATG3, GSDMB, CRISPLD2, STEAP1, CRYAB, APOBEC3G, DNAJA1, PDPK1, H1-10,
ZDHHC7, ENPEP, FOXJ3, ANXA4, TYMS, ELF3, MET, NKX3-1, PLAAT4, ACKR3, WDR45, RAP1B, HCK, KLF11, EIF5, PALMD, SMAD6, KDM6A, SEMA3C, LSR, TJP3, PDHA1, MUC5AC, DHDDS, RAP2A,
ADM, ALDH1A2, ZNF331, ARMCX1, GMPR, ADGRL2, GABRP, SERPINA1, STON1, NR4A2, PSAP, STK24, BBX, CEACAM1, TESC, PPP1R16B, XPNPEP1, NID1, TAPBPL, SNAP25, EIF1AX, PIK3CB, FZD7, FNTA, RRS1,
FOLR1, BCL2L2, ARMCX3, CEACAM5, MYBL1, MDK, FGFR1, BCL2L1, BCL2A1, NR4A3, ITSN1, TARBP1, ROBO1, SULF1, PGF, GABRE, MYBPC1, EOLA2, EPHB6, PLS1, KYNU, CBX7, PTGDS, MBNL2, BEX4

Decreased expression (250):
RPS4Y1, EIF1AY, TXNDC9, KDM5D, DDX3Y, MT1E, SRPX, SERPINE2, NNMT, MAOA, CXCL14, NETO2, APOC1, TFF3, DNAJC12, APOD, SFTPB, COMMD8, MMP1, SPOCK1, CACNA2D2, COL4A5, PCCB, LGALS1, CD320,
GRIA2, UGT2B17, MAP7, USP9Y, S100A2, FBN2, HHEX, NKX2-1, EFNA1, MT1HL1, ASCL1, SERPIND1, KHDRBS3, NAT1, ECI2, TNFRSF1A, MT1G, ESD, TNC, SLC75A1, ASF1A, GSTT1, KIF20A, CLCA1, SERPINF1,
FMO5, AGPAT5, INHBA, OXA1L, CXCL8, MT1M, STK10, CTSZ, KRT20, TOX3, AGT, CAB39, SPINK4, ISG15, GGCT, LMO3, TMEM131, GAL, XYLT1, SYBU, CERS2, ADGRF5, DMAC2L, TTTY15, MT1X,
RAP1GAP, CREG1, ADGRL3, SELENBP1, FAM114A1, TGFBI, QDPR, ASPN, DPY19L1, ABCB1, MT1F, NVL, PCSK1, TLK2, TENT5A, KCNS3, BCHE, CTSC, SERPINA3, ME1, SFTPD, PFDN4, NAV2, COPS7A, POLR2L,
AQP4, HMGCS2, ACAT1, COL4A6, ADK, EEF1A2, CCN2, RAPSN, CHI3L2, ADORA2B, AKR1C1, SLC7A11, SPAG6, DCHS1, TMEM14A, SMYD3, SLC1A1, SFTPA2, SEC24D, GAPDH, SQLE, SULT1B1, SRC, SDC3, SLC20A1,
ADGRA3, APOH, FST, EXPH5, IL1A, ARHGDIB, ARHGAP44, ALCAM, CEP15, UXS1, CST6, BMI1, IFITM2, PTPRE, SCGB1A1, F12, CLOCK, CPB2, SELENOP, ACD, AKR1B1, CD99, C1QB, TCF12, MCUB,
LOC283683, SPRY4, CKAP2, MT1H, PLS3, AKR1B10, FABP1, ORMDL2, HS3ST1, IGFBP4, FBXL2, TENM1, RPRD1A, APOBEC3B, DLEU1, MS4A12, PEG10, NOVA1, ID1, FASN, PROCR, GALNT7, RNASE2, MBIP, PGC,
PTK2, DAD1, IFIT1, SP110, MATN2, MLLT11, BASP1, ATP6V0E2, PMF1, GOLT1B, MGAT2, CD27, SPA17, LIF, ITGA5, CD34, CEP170, ELP1, DDX39A, UXT, CYP4F11, CRLF1, PFDN5, C4BPA, CDC45,
TPSAB1, TPRKB, SLC39A8, SOSTDC1, SEMA4C, TRIB3, APOC2, HPCAL1, AQP8, AXL, ESR1, CCR2, SIDT1, MUC2, FOXA2, CHD1L, CREB3L2, DHCR7, SH3BGRL3, SKIC8, FLJ22184, COL2A1, AGRN, SPTSSA, POLE2,
CD302, ACOX2, NXT2, PDGFRL, PLEKHF2, TGFBR3, MRPL48, TM4SF1, EIF5B, SLC43A3, FCMR, RGS16, FNDC3A, TMEM204, MALL, SAMSN1, RNASE1, ZG16, GSTA4, TMED3, RPS28, LINC00623, DTNA, CD55, SLC25A1
